Organism: Homo sapiens
Source: Harmonizome dataset NIBR DRUG-seq U2OS MoA Box Gene Expression Profiles
Set type: drug perturbation
Association: gene-drug perturbation associations by differential expression of gene following drug perturbation
Measurement: gene expression by RNA-seq

Increased expression (4):
FAU RNF181 DDTL LGALS1

Gene list: AB-47-BS00_1uM
Dose=1uM, Hydroxyurea, Ribonucleoside-Diphosphate Reductase Inhibitors;Antimetabolites;Nitric oxide donor targeting RRM1 (Novartis, 3657)
Link: https://pubchem.ncbi.nlm.nih.gov/compound/3657
